Organism: Homo sapiens
Source: CM4AI KOLF21J CRISPRi Gene Perturbation Atlas, Harmonizome

Up-regulated genes (194):
ACSL5, ACVRL1, ADAM18, ADAM29, AKR7A3, APOBEC3H, APOH, ARR3, ATG4A, ATOH7, AZGP1, B4GALNT2, BDKRB1, BMP6, BSX, C1orf105, C8B, C8G, CABP4, CALHM1, CBLN2, CCAR2, CCDC38, CCN6, CD300LF,
CDC20B, CDHR5, CDR2, CEP55, CES4A, CETP, CHN2, CIAO2B, CIDEA, CKAP4, CLRN1, CLRN2, CLXN, CPN2, CRLF2, CRYGN, CTAGE15, CTSD, CTXN2, CYFIP1, CYP2W1, DDX53, DDX56, DEAF1, DLL4,
DMRTC1B, DRC7, DRD2, DRD5, EDAR, ELK4, ERICH3, FAM43B, FBXO47, FMR1NB, FOLH1, FSHR, FZD1, GAS2L2, GET4, GOLGA6A, GRIA2, H1-0, H2BC3, H4C12, HABP2, HCRTR1, HES2, HIC1, HOXC4,
HOXD1, HSF4, IL22RA2, IL6, INHBB, IRF5, IRX1, KLC4, KLF7, KLK12, KRT14, KRT3, LHFPL7, LOC122319696, LRRC71, LY6K, MAD2L1BP, MEIOSIN, METTL9, MFAP5, MINPP1, MMP12, MOV10, MPP4, MRPL28,
MRPL43, MSMO1, MTCH1, MTNR1A, MUC5B, NCR3, NDST4, NDUFAF1, NEUROG3, NLRP12, NOP56, NPIPB8, NR1D1, NTRK2, NXPE3, OIT3, OR14A2, OR2B6, OR2J2, OR56A4, OR6J1, OVOL3, P2RY13, PCDHGB5, PDE7B,
PF4V1, PHF5A, PLA2G12B, PLCZ1, PON1, POU3F3, POU5F1B, PPP1R12A, PPP1R3A, PRDX5, PRG2, PRR35, PTH1R, RBM43, RCOR1, RMND1, RNF113B, RNF148, RPL7L1, SAG, SAMD11, SAMD4A, SCAMP3, SCGB1A1, SCRT1,
SFRP4, SGPP2, SIGLEC1, SLC22A25, SLC28A2, SLC39A5, SLCO1C1, SMU1, SPDYE11, SRGN, SRPRA, SV2B, TACR2, TBC1D10C, TBC1D28, TBX22, TEKT5, TF, TGM3, TLR6, TMEM150A, TMEM258, TMPRSS6, TNFRSF14, TNFRSF19,
TNFSF13, TNNT2, TRIM7, TRPC5OS, TYMS, UPK1A, VARS1, VMO1, VPS9D1, VSIG1, WFDC10A, WIPI1, XAF1, YJEFN3, ZBTB7B, ZCCHC12, ZNF711, ZNF835, ZSCAN4

Silenced gene: MFSD9
